AG-028671-6587
Homo sapiens, Harmonizome dataset CMAP Signatures of Differentially Expressed Genes for Small Molecules

Set type: small molecule perturbation
Association: gene-small molecule associations by differential expression of gene following small molecule perturbation
Measurement: gene expression by microarray

Increased expression (100):
ABCA12, ACTB, AHI1, ANKFY1, APP, ARPC4, ATP13A3, ATP6V1A, BUB1, C6orf62, CDH1, CDK2, CDV3, CFLAR, CREB1, CRK, DAPK3, DAZAP2, DLG1, DTNA, DUSP1, EIF5A, ELMO2, EXOC5, FAS,
FNTB, FOLR1, GABPA, GDAP1, GLE1, GLS2, GLUD2, GNS, GPR87, GTF2I, H2AC14, HSPA4, HTATSF1, ITCH, ITGA6, ITGB4, JPT2, KIF22, KLF9, LAMP1, LDLR, LSS, MAPKAPK2, MCM4, MDM2,
NFYA, NPIPB3, NPRL3, NUDT18, NUMA1, PAPOLA, PBXIP1, PICALM, PKP3, PMAIP1, POLDIP3, PRIM2, PRKAB1, PRLR, PRUNE1, PTBP1, RAB35, RALB, RBM5, RNF19A, RRN3P1, SCAMP1, SDHC, SERPINF1, SLC30A5,
SNAPC2, SS18, STAG3L4, STIP1, STX16, SUGP1, SYTL2, TAF15, TCAF1, TFG, TMEM230, TMEM259, TNFRSF10B, TOX4, TPM1, TRAF4, TUBGCP2, TXNIP, UBE2H, UBOX5, USP34, VAMP3, VLDLR, ZNF205, ZNF552

Decreased expression (99):
WDR76, CDR2L, NOC4L, ALOX12P2, RSPH14, XRCC1, FAN1, CACNA1H, PLA2G3, AXIN1, GNAZ, SF3A2, PELP1, INPPL1, CHEK2, UNC93B1, ZNF696, CLCN6, RHBDD3, HDAC11, OGFRL1, RBM15B, ADM, CEP72, GTPBP6,
POLR1G, PLAC1, PTOV1, SLC25A23, NKRF, MFAP2, PELI1, SAYSD1, NT5DC3, POMT2, PPRC1, FLJ22184, XRCC3, TRAPPC13, GNL3LP1, SRD5A3, CCDC69, PPP6R3, ENTPD7, CHML, PIM2, HPN, RRS1, HAMP, NRSN2,
CLCN2, VAV1, CENPB, MMP15, ZFP30, VPS39, ZNF134, C8orf44, GRWD1, C1orf159, PC, IQCC, WDR91, CRYBG3, CYP20A1, POLL, GRTP1, CCDC88C, ZNHIT2, STIM1, EXO5, VCPIP1, TOMM40, SLC37A1, GTF2A1,
ZNF324, ACADSB, KLC2, BICRA, FAM184A, KRT8P12, SLC66A1, DYRK4, GSTT4, MAPKBP1, ARHGAP10, SERPINA5, MYBBP1A, EYA2, NPFFR1, GIT1, COX6A2, RPL13P5, CTNNAL1, CST6, POLR3E, C6orf47, ERN2, USB1
